CPC005 MCF7 6H-cyclopiazonic acid-10.0
Homo sapiens, Enrichr library LINCS L1000 Chem Pert

Set type: genes differentially expressed after treatment with a drug or compound
Resource: https://clue.io/

Up-regulated or higher (12):
ARID1A CAPNS1 CAPRIN1 CLEC16A COPZ2 CSNK2A1 DUSP26 FKBP1A GM2A HADHA RBCK1 TIPARP

Down-regulated or lower (11):
ASGR2, ARF6, ARID4B, GNG5, SRCAP, PPP1R14B, TAPBPL, LDLR, KIF17, IGF1R, CLCNKB
